Gene list: Ambroxol
Species: Homo sapiens
Database: Enrichr library LINCS L1000 Chem Pert Consensus Sigs
Set type: genes differentially expressed after treatment with a drug or compound
Resource: https://maayanlab.cloud/sigcom-lincs/#/Download

Up-regulated or higher (244):
ABCC4, ADCY9, ADH5, AEBP1, AKAP12, AKR7A2, ALDH1A3, ANPEP, ARG2, ARNT2, ASAP2, ASCL1, ASPN, ATP13A3, BCAM, BEX1, BEX3, BGN, BTBD3, CACNA2D2, CADM1, CANT1, CD320, CD36, CD4,
CD93, CDC20, CDC25B, CDH11, CDKN2C, CEMIP, CENPF, CFI, CHKB, CHMP4A, CIAO3, CNDP2, COL1A2, COL2A1, COL3A1, COL6A1, COL6A3, COL8A2, COQ8A, CPB1, CPM, CREB1, DCLK1, DGKZ, DHFR,
DLC1, DNMT1, DPYSL2, DPYSL3, DSCC1, E2F6, EIF1AY, EIF5, ELAC2, ELOVL2, ENG, FAM111A, FAP, FBXL5, FBXO21, FEN1, FOXD1, FOXF2, FOXJ3, FRZB, FST, GALC, GALNT6, GINS1, GMFG,
GOLM1, GPER1, GPX7, GREB1, GSAP, GTF3A, GTPBP8, HEY1, HMGN2, HMGN3, HNRNPA2B1, HOMER2, HOXA10, HOXB2, HOXC10, HOXC4, HOXC6, HPCAL1, HSD17B11, HSPA8, IARS2, IFT57, IGFBP5, IGFBP6, IL13RA2,
IL1R1, ITGA4, ITGB1BP1, JADE1, KCNS3, KCTD12, KDM5D, KIF18B, KIF20A, LAMA4, LAMP5, LCMT2, LEF1, LPL, LSM5, LUM, LYZ, MAOB, MCM2, MCM5, MCM6, MCM7, MDK, MEIS2, METTL18,
METTL9, MGP, MMP2, MRPL20, MSH2, MSLN, MSMB, MTCL1, MXRA5, MXRA8, MYBL1, NCAPD3, NDC80, NEK2, NID1, NPTX2, NR2F1, NREP, NRIP1, NSMAF, NT5E, NUSAP1, NVL, ODC1, OPN3,
P3H4, PAFAH1B1, PAPSS2, PARP2, PCLO, PCNA, PCOLCE2, PDGFC, PDGFRA, PDGFRB, PDGFRL, PEG10, PFDN4, PFKM, PHTF2, PIGB, PKIA, PLXNA2, PLXND1, PMM2, POLE2, POLR3E, POSTN, PPP1R13B, PRKAR2B,
PRRX1, PSMA2, PSMA4, PSMD2, PTN, PTPN13, PTPRN2, PTS, QSOX1, RAD51C, RAG1, RFTN1, RGS5, RHOBTB1, RPRD1A, RPS4Y1, RRM2, RTN2, RUFY3, SCG2, SCG5, SCGN, SFRP4, SFTPB, SHLD2,
SLC38A2, SMS, SMYD2, SMYD3, SNX10, SOCS2, SPARCL1, SPON2, SPRY4, STARD7, STK10, SYBU, TAX1BP3, TDP2, TDRD12, THBS2, THY1, TIMP1, TMEM106C, TMEM158, TMEM204, TMX1, TRA2B, TRAPPC3, TRAPPC4,
TRIB2, TRIM14, TRMT5, TSPYL5, TUBA1A, TUBB6, TUBGCP3, TYMS, UCP2, UFD1, VPS28, VPS72, WDR77, ZBED5, ZBTB20, ZEB1, ZNF512B, ZSCAN18, ZWINT

Down-regulated or lower (249):
ITM2A SOSTDC1 GJA1 SAT1 OLFM4 CLCA4 SAMD4A ARPP19 SREBF1 STAP2 CFB BTG1 CTSH F2RL1 RRAS DAXX DDIT4 FAM162A KRT20 EPHX1 OAS2 ACTC1 CTTN CD52 ENPP4
ZEB2 PLPP2 SERPINB1 ARL6IP5 TCFL5 SELENOP SCGB2A2 JPT1 NFKBIA SELE GATA2 ATF3 ANXA3 KLF5 KRT19 PPP1R13L EPS8L2 RHOC CORO1C FASN CXCL11 CXADR ALDOB EGR1 DST
IFITM2 CH25H GBP1 CXCL13 CYFIP2 IFI44L EFNA1 EIF2S3 RHOF CXCL9 TSPAN13 ITK TNFAIP2 ACKR3 APOD APOBEC3G TACSTD2 TOX3 CCR7 CPA3 MRPS16 EPHB2 GZMA KRT8 TAL1
SLC1A1 LIF IFITM1 HIVEP1 TTR PGD NR4A3 HLA-F SPINT2 TMEM47 TMPRSS2 SERPINI1 HSPB1 CD40 CCL4 GPATCH8 IKZF1 CYP4B1 TYRP1 TCIM TCN1 GPX2 HSD17B8 PTP4A1 STK26
COL4A5 PRDX2 CXCL3 GPM6B EVL SLC27A2 NKG7 SERPINA1 PSTPIP2 ELL2 NKX3-1 GMDS IFITM3 ITGB3 CXCL1 IGFBP4 AHCYL1 GALNT3 KRT5 CXCL8 CD59 CCL19 FBXO11 BCL2A1 PAIP2B
AKR1C3 PALLD EIF5A JUNB CDKN1A CNN1 CLCA2 CXCL2 IL32 TGFBR2 PIK3R1 PLA2G2A IRF6 CD69 FOSL2 SIK1 GADD45B AQP1 ACTG2 BLVRB CLDN1 DUSP2 APOC3 TF ZFP36L1
NEBL TNFRSF10B LIPG FKBP11 SCEL TGM2 PIP SLC39A8 NPC2 SERPINB5 ANO10 AQP3 MS4A1 ISG15 RSAD2 HPGD SEMA3B SPINK1 UPK1B CD9 MAFB SH3GLB2 STAT1 PGAM1 ARAP2
UPK1A RARRES1 MMP12 LCN2 SSR4 GPI TSC22D3 TNFSF10 PFKFB3 RHOB MMP10 TRIM29 AREG MAPKAPK2 RAB11FIP1 RTN3 JUP S100A9 TFPI EGR3 CCND2 LY6D SYNGR2 CXCL10 IL1RN
PFKL SFN FA2H SLAMF7 MAFF SCD PSAP ASS1 CCL20 PDZK1IP1 MAST4 NAMPT TPD52L1 HSD11B1 DUSP5 TUBA4A KRT17 PSAT1 DEFB1 HLF HMGCS2 AK4 MKNK2 KRT7 GSN
CLDN4 CXCL6 CST7 ADGRE5 KRT13 PFKP PEBP1 RAB25 ETNPPL PON3 AKR1C2 ELF3 SLPI BIRC3 GZMH S100A2 FABP1 ALDH6A1 TFPI2 TUFT1 CD8A DSP GZMB HP
